Gene list: BRD-K70327191_-666_MCF7_24.0_h_10.0_um
Species: Homo sapiens
Database: Harmonizome dataset LINCS L1000 CMAP Signatures of Differentially Expressed Genes for Small Molecules
Set type: small molecule perturbation
Association: gene-small molecule associations by differential expression of gene following small molecule perturbation
Measurement: gene expression by L1000 assay

Increased expression (26):
- 1060P11.3
- ABHD4 (abhydrolase domain containing 4, N-acyl phospholipase B)
- AKR1B1 (aldo-keto reductase family 1 member B)
- AKR1C1 (aldo-keto reductase family 1 member C1)
- AKR1C2 (aldo-keto reductase family 1 member C2)
- ASNS (asparagine synthetase (glutamine-hydrolyzing))
- CEACAM6 (CEA cell adhesion molecule 6)
- DGKA (diacylglycerol kinase alpha)
- FOXJ3 (forkhead box J3)
- GADD45A (growth arrest and DNA damage inducible alpha)
- GSTA1 (glutathione S-transferase alpha 1)
- HMOX1 (heme oxygenase 1)
- JUN (Jun proto-oncogene, AP-1 transcription factor subunit)
- KLF6 (KLF transcription factor 6)
- KRT13 (keratin 13)
- KRT81 (keratin 81)
- ME1 (malic enzyme 1)
- PLK2 (polo like kinase 2)
- QPCT (glutaminyl-peptide cyclotransferase)
- SEL1L3 (SEL1L family member 3)
- SGK1 (serum/glucocorticoid regulated kinase 1)
- SIK1 (salt inducible kinase 1)
- SLC7A11 (solute carrier family 7 member 11)
- SRGN (serglycin)
- TXNRD1 (thioredoxin reductase 1)
- UCHL1 (ubiquitin C-terminal hydrolase L1)

Decreased expression (11):
- CHCHD7 (coiled-coil-helix-coiled-coil-helix domain containing 7)
- CHD7 (chromodomain helicase DNA binding protein 7)
- DDX3Y (DEAD-box helicase 3 Y-linked)
- DHRS2 (dehydrogenase/reductase 2)
- DLK1 (delta like non-canonical Notch ligand 1)
- EIF1AY (eukaryotic translation initiation factor 1A Y-linked)
- GPC3 (glypican 3)
- IFIT1 (interferon induced protein with tetratricopeptide repeats 1)
- PEG10 (paternally expressed 10)
- SOBP (sine oculis binding protein homolog)
- TYRP1 (tyrosinase related protein 1)
